Organism: Homo sapiens
Source: Harmonizome dataset Carcinogenome Chemical Perturbation Carcinogenicity Signatures
Set type: small molecule perturbation
Association: gene-small molecule perturbation associations by differential expression of gene following small molecule perturbation
Measurement: gene expression by L1000 assay

Increased expression (21):
- CBR3 (carbonyl reductase 3)
- E2F2 (E2F transcription factor 2)
- INPP4B (inositol polyphosphate-4-phosphatase type II B)
- STK10 (serine/threonine kinase 10)
- NOTCH1 (notch receptor 1)
- ABCC5 (ATP binding cassette subfamily C member 5)
- XPNPEP1 (X-prolyl aminopeptidase 1)
- SMARCD2 (SWI/SNF related BAF chromatin remodeling complex subunit D2)
- IKZF1 (IKAROS family zinc finger 1)
- PIP4K2B (phosphatidylinositol-5-phosphate 4-kinase type 2 beta)
- PLSCR1 (phospholipid scramblase 1)
- LPAR2 (lysophosphatidic acid receptor 2)
- GPER1 (G protein-coupled estrogen receptor 1)
- SRC (SRC proto-oncogene, non-receptor tyrosine kinase)
- DDX42 (DEAD-box helicase 42)
- KCNK1 (potassium two pore domain channel subfamily K member 1)
- MOK (MOK protein kinase)
- LASP1 (LIM and SH3 protein 1)
- DIPK1A (divergent protein kinase domain 1A)
- NSDHL (NAD(P) dependent 3-beta-hydroxysteroid dehydrogenase NSDHL)
- B4GALT4 (beta-1,4-galactosyltransferase 4)

Decreased expression (22):
- ZNF586 (zinc finger protein 586)
- PCNA (proliferating cell nuclear antigen)
- NRIP1 (nuclear receptor interacting protein 1)
- ADI1 (acireductone dioxygenase 1)
- NGRN (neugrin, neurite outgrowth associated)
- TOMM34 (translocase of outer mitochondrial membrane 34)
- GNAS (GNAS complex locus)
- IARS2 (isoleucyl-tRNA synthetase 2, mitochondrial)
- HERPUD1 (homocysteine inducible ER protein with ubiquitin like domain 1)
- RPS5 (ribosomal protein S5)
- ATP6V1D (ATPase H+ transporting V1 subunit D)
- THAP11 (THAP domain containing 11)
- CHMP4B (charged multivesicular body protein 4B)
- TES (testin LIM domain protein)
- EGF (epidermal growth factor)
- RAI14 (retinoic acid induced 14)
- NVL (nuclear VCP like)
- DNM1L (dynamin 1L)
- HLA-DMA (major histocompatibility complex, class II, DM alpha)
- TXNDC9 (thioredoxin domain containing 9)
- PIGT (phosphatidylinositol glycan anchor biosynthesis class T)
- FIS1 (fission, mitochondrial 1)

Set: CRCGN014_HEPG2_24H:L04
p-nitroaniline 39.8 um perturbation at 24 h in HEPG2 (Carcinogenome)
